Organism: Homo sapiens
Source: Enrichr library LINCS L1000 Chem Pert
Set type: genes differentially expressed after treatment with a drug or compound
Resource: https://clue.io/

Up-regulated or higher (45):
ABCA1, AGR2, AQP3, ASNS, BASP1, CD24, CD36, CEP15, CHAC1, CHGB, CPVL, CTH, DAPK1, DDIT4, DYNLT3, FOLR1, GNAI1, GNG11, H2AC6, HOPX, IFI6, LAMP2, MAP7, MDFIC, ME1,
MEIS1, MYCN, MYO1B, NID2, NUPR1, PAPSS2, PCK2, PHGDH, PPP3CA, PRDX4, PSAT1, PXDN, PYGL, RGS2, SATB1, SLC1A4, SRPX, TLE1, TSPAN3, WASHC4

Down-regulated or lower (30):
C3, CCDC86, CCL2, CD74, CHI3L1, CLU, COL6A2, CXCL8, FADS1, HLA-DQB1, HLA-DRA, HLA-DRB1, HP, HSPH1, IL32, MMP9, MT1E, NBL1, NES, NFKBIA, PIK3R1, PSMB8, PSMB9, SERPINE1, SERPINF1,
SFRP1, SLC43A3, SOD2, SPP1, TGFBR3

Gene set: LJP005 SKBR3 24H-TG-101348-1.11
